Organism: Homo sapiens
Source: KnockTF
Method: differential expression after knockdown or knockout of a transcription factor or cofactor; direction is not given

Most changed genes, in the source's order (500):
KRTAP17-1, FBN2, COBL, EEF1A2, MOXD1, PHEX, ODZ3, CCDC85A, NKD2, SLC16A10, FSTL5, TBXT, ATP9A, MS4A6A, OR2V2, SEMA3A, BBOX1, NGB, MT1G, UST, IGF2BP3, ADGRV1, IL1RAPL1, THY1, JAM2,
MT1H, PRL, RAB38, RHOXF2, PRNP, PRRX1, EOMES, CALD1, FERMT2, RGS20, TXNIP, LOC643733, TANC1, NLGN4X, KLRD1, CLEC4C, TENT5A, PARM1, TBX15, MGC87042, AOC1, COL4A5, STEAP1, CR2, VCX3A,
RBPMS2, H4C8, FMO3, ITK, HECW2, VCX, MYOM2, OSBPL6, RNASE6, PLEKHG3, GJB2, MCTP1, RND3, CACNB3, H2BC5, FAM90A9, TRAT1, IL1R2, DHRS9, CD7, ACTA2, SDC4, AMPD1, HSD17B14, PSORS1C3,
H2AC18, RNF144A, NRG4, PDE4D, SPRY1, BHLHE22, CDCA7, SVEP1, STXBP6, WWC3, CA9, TNFRSF19, AJAP1, GZMK, NSG1, ESAM, LOC154761, PLA1A, GPC4, EDNRB, DNAH9, TIMD4, SIGLEC14, LRRTM4, MPC1,
UCA1, VAMP2, RAB33A, SLC16A9, H2AC19, ELAPOR2, H2AC20, FAM171A1, CAVIN2, GIMAP6, PDGFRL, FGF11, MRPL53, BACE2, SORT1, CYB5D2, SGK1, TOX2, CTAG2, NDRG1, MYH11, FGGY, HMOX1, GNA11, SIRPA,
GDF15, BIK, H2BC11, ACKR3, TMEM176A, KLF2, PCGF2, INSIG1, SPAG4, PLAAT2, SEL1L3, AGPAT4, JAG1, COL22A1, LHPP, FLJ22536, LMO3, ADCY6, ZMIZ1, KIR2DL3, MUC1, MAGEA9B, DPM3, TBC1D8, PAGE2,
DPY19L1, TSKU, CBR4, STX3, GLIPR2, ABCB9, LPP, SRGAP3, DIP2C, BCHE, SERINC2, MT1F, HNF1B, TMEM140, LFNG, CXCL8, PALLD, LRP2, ABLIM1, ANO10, ABCB4, CADPS2, SESN1, GNG11, RAB11FIP4,
FHL1, GLS, CPXM2, VCAM1, LZTS2, FKBP9P1, IL32, FAM78B, ANXA1, CHST4, LOC643201, BAZ2B, WFS1, MFSD6L, MUC13, TESC, BCAS1, GPC5, SCLY, CLDND2, LAMP3, FOXC1, ABTB3, ZNF629, PIGR,
H2BC12, USP36, ALOX5, STYXL1, CCL19, TGFB1I1, H2AC8, PAG1, NRGN, LOC100128098, CLIC6, H2AJ, GIMAP5, PCDH10, TUBB4A, NOL4, TDO2, SUMF1, LIN7A, VGF, TOM1L1, MTARC2, PFKFB3, TP53INP2, CGN,
WDFY1, HOMER3, ST3GAL6, SEMA6A, CASP12, GAD1, DDI2, CD52, UGT2B7, PLOD2, SEMA3F, ACOT4, ACTL8, HIC1, ICOS, LYPD6B, S100A8, RCBTB2, SUPT3H, KRAS, TIPARP, ATP6AP1L, PIK3R6, GTF2IRD2B, ORAI3,
PPP1R3F, EPHA3, CCL22, COX10, CUX2, XAGE1B, FERMT1, PIK3IP1, GABRG2, ATAD3B, PIMREG, PDGFRB, CD80, STAG3, SNCAIP, RPRM, ITGA4, GNG4, PCMTD2, SMAD3, DHX32, MNS1, TRIB2, VIM, CCNA1,
OSBP2, MXD4, PAGE2B, ELAVL1, CBR3, PAK6, FBXO22, PPP3CA-DT, PTPRN2, NLRP2, EGLN1, SCCPDH, SYT11, BNIP3L, BMP2K, UBE2L6, TREML2, RRP9, NLRP11, PSD3, CTPS1, EFNA1, UGT2B17, PAK1IP1, DMRT2,
UPK1A, PCDH18, MAP1LC3B, RPP40, OXCT1, SSH1, SPARCL1, DNAL4, MDK, GCHFR, TSC22D3, TDG, SLN, TTYH3, TUBB2B, RALYL, H1-2, SLC2A5, IGFBP4, GABRG3, TTK, SLC43A2, GGA2, CYTH2, S100A11,
SCARB2, SH2B1, CD226, CMAHP, TLE6, AFAP1L2, AEN, PPP4R4, SOX4, PAN2, CHD2, HEATR3, YPEL3, TCTA, SNORA63, ING4, TBC1D17, XYLT1, KBTBD8, ANGPTL6, SLC2A6, INSIG2, B3GNT2, TIE1, ZNF77,
ITGB5, TCFL5, GLDC, RIT1, RASSF6, PECAM1, ITGB2, CHD5, STMN3, SPATA13, ADGRL1, KCNMA1, LOC100129066, DOCK9, TNFRSF11A, VAMP1, TRAPPC6A, AIFM2, FAM167A, TRIM26, NACC2, VGLL4, TMEM145, CD38, CLNK,
MAP1B, ENPP4, CCL20, CTIF, PNMA2, ABHD17C, CCPG1, TMEM94, ADCY9, TAP2, RUBCN, PHLPP1, TENT5C, ID3, SIT1, SPDL1, ERRFI1, HBP1, ANAPC7, MFN2, KIAA1671, GBP5, TLR7, TNF, NFIX,
DKFZP586I1420, RAB11FIP5, RENBP, LINC00339, H2AC6, CYB561A3, MYO9A, H3C10, PRRT3, SV2B, ASTN2, CALCOCO1, CRY1, SIX4, PLXNB1, FASTKD2, TRIM31, FOXO4, PGM3, PFKFB4, SNX3, MPV17L2, BTBD2, SHANK2, PDGFD,
GCNT3, KMT5B, DSCR8, SMG6, PHGDH, RRS1, MIB2, KSR1, FOXD2-AS1, SSX4B, PPP1R3E, KIF7, HDHD5-AS1, ANGPT1, MATCAP1, B3GALT4, LTA, JAM3, TIGD2, PPFIA4, IFI30, CCL5, YPEL1, AUH, BARX2,
NOLC1, ADM, GMPR2, URB2, MAPRE1, ADGRL2, CXCL10, AURKAP1, HMGCL, SLC16A3, VAMP5, LOC282997, SLCO5A1, ZNF358, LIN28B, TNIP1, N4BP2L2, CYBRD1, CPNE6, JCHAIN, DDR2, ALDH2, PCNA, GBP1, CCNE1,
PINX1, ANKZF1, ANKRD28, HNRNPAB, TBCD, SNORA7B, CXADRP2, CCDC86, RBM15B, ZNF30, DUSP22, KAT2B, SLC4A2, KIF5B, TOB1, CDKN1A, AMD1, XPO4, NUDCD3, CHN1, SNORA67, MT1E, RNF24, ACO1, POFUT4

Perturbed factor: TP53 (DataSet_01_286)
